Set: PRPF4B knockdown 96h HCC515
Species: Homo sapiens
Database: Enrichr library L1000 Kinase and GPCR Perturbations
Set type: genes differentially expressed after knockdown, knockout, mutation or overexpression of the named gene
Resource: https://clue.io/

Up-regulated or higher (300):
ATF7, IBSP, FAM13C, SCN7A, MYO7B, SNTG2, JAK3, ODAD2, LRP2BP, NSUN7, STX6, XRCC4, IMPG2, CHRNB3, TLL2, KRTAP1-3, ATP10B, TSR3, ANKMY1, STIM1, CDKN2D, TAS2R14, TRGV5, FRMD8, PSG11,
NPR3, HLCS, HTR1F, PCDHB12, PKP3, GUCA1B, SCRN3, HOXD12, TAS2R9, SERPINB10, USP29, ZCCHC4, RNF8, GFM1, OR1F2P, SLC25A30, ADARB1, HES2, MGAT5, KAZN, RAB9BP1, F2RL3, FAM76A, CACFD1, SIRT4,
SLC6A2, OR2W1, EML2, LOC100093698, NOP14-AS1, NPY4R, SAFB, SPATA6L, ZNF480, BMP10, OVOL2, BTG4, PURG, TGFBR1, ZNF41, TJP1, TDRD1, EFCC1, GRIN2B, TTTY2, FKBP4, OR7E19P, LGALS13, COL4A1, GUCY1A2,
ACVR1B, LATS1, MYLK3, MLN, GRK4, FOXE3, TTC21B, GRTP1, TNFAIP1, CFAP46, GRM8, ZNF549, UNC5C, OTUD7B, GIGYF2, GRIP1, BACE2, KRT35, ADGRV1, IFT56, RASAL2, H3C6, MYLK, OR1A2, SNTB1,
OPRM1, GPR135, LOC284244, NTNG1, TRAPPC6A, RNASEL, DUSP21, TBR1, TBX2, HTR1E, CRACDL, KRT18, GLRA1, ADAM10, PDHA2, ARHGEF38, PSORS1C1, MYCNOS, DHX34, UTY, PDE6A, MBD5, LAMB4, AKIP1, ASIC4,
HNF1A, FBXW10B, GPR75, ADGRF1, EPB41L4A, TBC1D22B, CDY1, SLC19A4P, HOXD3, CRX, MSH4, SPACA1, PDE7B, LY6G6E, RNF122, EPB41, KRT19P2, RAD51D, ASIP, TMSB4Y, OVOL1, USP2, COX10, CTCF, PPARA,
SLC24A1, MAGEL2, LRRC8E, ULK4, ZNF225, IPO8, INPP4B, CYP2A7P1, TRIB3, TBL1Y, APPBP2, TP53AIP1, LINC00474, ZBTB33, OPN1SW, ADAMTS7, IFNA17, TTI2, PPBPP2, ZPR1P1, BTRC, RBMY2FP, TRPC5, GRIK3, PTBP3,
LY6G5C, FARS2, DSCR4, SUV39H2, OR7A17, PKD2L2, CREBZF, OR2J2, HMGCR, KCNE1, DGKE, MROH9, BAIAP2L2, SELL, TTTY14, CNKSR1, ACTA2, STK38, H2BC11, LOC100294145, OR5I1, IGHG1, CCT8L2, RAVER2, RPL23AP53,
LRRC3, SPRYD7, PCDHB8, DNAH9, C13ORF41, RSPH14, PGAM2, TNNI3K, MIR600HG, KIDINS220, LRRC23, ZNF79, RASSF9, CFTR, RAC3, HDGF, TEF, KISS1, CRYBA4, CRYGB, TECTA, SUMO3, TCL6, CCNJL, OR7C2,
SMARCA4, CNOT4, CNTNAP3B, PCDHA9, OPRL1, NEU2, ICA1, C14ORF56, ZNF205-AS1, OR10H2, TBC1D29P, ST7L, CDKL3, SMG7-AS1, ZNF460, XPO7, SCAMP1, SEC14L3, ASH1L, CRHR1, ZNF550, TFCP2L1, SMIM2, ABCD2, FAM90A1,
TEX13A, NOX3, KNL1, LINC01587, PDC, PPP4R4, PIK3R3, CADM4, RS1, LOC257152, PARD6B, MYOZ3, USP22, GAS8-AS1, WDR33, HCG4B, KPNA1, DPY19L1P1, RPS28, GCNT4, RANBP9, DUS2, GJA9, IL9, SPAG6,
MMP27, CALCR, ZNF343, IRX5, PCDHA2, AMOT, APP, PLA2R1, LINC02249, SRPK1, DIO3, LOC400084, PRO2012, SLIT3, KCNA10, PTPRJ, MCF2L-AS1, CDH20, SMARCD2, PEF1, ZKSCAN8, TSGA10, MEPE, ZMYM4, ESRRA

Down-regulated or lower (300):
AAK1 ABCA2 ABCB11 ABCD1 ABCD4 ABCG4 ABCG5 ACKR5 ACOX1 ACTR5 ADAM18 ADAM5 ADCYAP1R1 ADM ADPGK ADRA1D ANTKMT AP3B2 APC APOC4 ARHGEF15 ATG2A ATN1 AVPR2 BCKDK
BOK BPY2 BTNL2 C3orf36 CABIN1 CACNA1B CACNA1I CARD10 CCDC134 CCL16 CCNT2 CD180 CD300A CDK10 CDK11A CDK2 CDK3 CDX4 CEACAM3 CENPO CFAP70 CFAP74 CHRNA10 CHRNE CLDN11
CNGB3 COQ6 CPN1 CRCP CRHR2 CSN1S1 CT55 CTC1 CTDP1 CTRL DCAF11 DCAF13 DDR1-DT DENND1B DHX58 DLX6 DNAJB12 DNAJC16 DST EED EEF1G EFR3B EPM2A EPOR ERAP1
ERC2-IT1 ERICH1 EWSR1 EXOC7 FAM149B1 FAM204A FAN1 FGD2 FGF16 FGF21 FH FOXH1 FOXL1 FTCD GABRG3 GAPDH GATA2 GCDH GEMIN8 GFER GGA3 GMPPA GNL3LP1 GON4L GPATCH3
GPR45 GPR50 GRK1 H2AC15 H3-4 H3C8 H4C13 HAAO HABP4 HAP1 HDAC6 HEYL HMG20B HMGXB3 HPS5 HTR1A HUWE1 HYDIN ID2B IFNA6 IFNB1 IGHA1 IRAK4 ITGB1BP1 KIF17
KIF25 KLKB1 KRABD4 KRTAP5-9 KTN1 LGALS13 LILRA3 LIMK1 LINS1 LMAN1L LOC100128640 LOC100130741 LOC100506571 LOC100507164 LOC79999 LPAL2 LYZL6 LZTR1 MAGEC2 MAP3K10 MAPK4 MAPK8IP3 MARF1 MASP2 MAT1A
MATN4 MCF2 MCFD2 MED8 MRPS18A MTMR9 MTNR1A MTNR1B MTOR MTR NCAPH2 NCDN NCR2 NECTIN1 NEMF NEURL1 NOC2L NOL6 NPAT NPDC1 NSL1 NUBP2 OR12D2 OR2B6 OR2F1
OR7C1 PANK2 PAPPA2 PAX3 PCDHB1 PCNX2 PEG10 PEX19 PFKFB1 PHAF1 PHLDB1 PHYHIP PIK3C2B PKNOX2 PLA2G4A PLCB2 PLEKHO2 PLPPR2 PNPLA2 POFUT2 PPARD PRDM12 PREPL PSMC3IP PTAFR
PTTG3P RABEP2 RAN RBM34 RBM48 RDH8 REG1CP RGS11 RGS12 RHO RHOT2 RNF31 RNF40 ROM1 RPL10 RPL13A RPL17 RPL19 RPL27 RPL3 RPL30 RPL5 RPL9 RPLP1 RPS10
RPS12 RPS13 RPS18 RPS24 RPS3A RPS4X RPS6 RPSA RRM2 RSPH6A RUNX2 RXRG SCCPDH SCNN1D SDC1 SERPINA10 SFI1 SIGLEC7 SIRT6 SLC12A4 SLC1A6 SLC22A17 SLC23A2 SLC2A2 SLC5A7
SLC7A10 SMAD4 SNED1 SNRK SPDEF SPN SPRED2 SPSB3 SSX3 SSX5 SYDE1 SYT12 SZT2 TACR2 TAS2R7 TAT TELO2 TEX28 THAP11 THAP7 THOC5 THTPA TINF2 TLR6 TMED7
TMEM94 TNK2 TNXB TOE1 TPT1 TRAV8-3 TRIM3 TRPV5 TUT4 UBIAD1 VAMP1 VCX2 WHRN WNT1 YWHAH-AS1 YY2 ZFR2 ZFX ZIC4 ZMAT5 ZNF174 ZNF576 ZNF668 ZNF669 ZSWIM8
